Organism: Homo sapiens
Source: Harmonizome dataset LINCS L1000 CMAP Signatures of Differentially Expressed Genes for Small Molecules
Set type: small molecule perturbation
Association: gene-small molecule associations by differential expression of gene following small molecule perturbation
Measurement: gene expression by L1000 assay

Increased expression (77):
- MSMB (microseminoprotein beta)
- CA2 (carbonic anhydrase 2)
- PTN (pleiotrophin)
- RARRES1 (retinoic acid receptor responder 1)
- COL11A1 (collagen type XI alpha 1 chain)
- ANPEP (alanyl aminopeptidase, membrane)
- TKTL1 (transketolase like 1)
- PPP1R3C (protein phosphatase 1 regulatory subunit 3C)
- ZBTB35 (zinc finger and BTB domain containing 35)
- EIF4A1 (eukaryotic translation initiation factor 4A1)
- CLGN (calmegin)
- SELE (selectin E)
- GJA1 (gap junction protein alpha 1)
- PHGDH (phosphoglycerate dehydrogenase)
- FILIP1L (filamin A interacting protein 1 like)
- ROBO1 (roundabout guidance receptor 1)
- PEG10 (paternally expressed 10)
- RPL10 (ribosomal protein L10)
- CASP1 (caspase 1)
- AZGP1 (alpha-2-glycoprotein 1, zinc-binding)
- COLEC12 (collectin subfamily member 12)
- REG1A (regenerating family member 1 alpha)
- SRC (SRC proto-oncogene, non-receptor tyrosine kinase)
- TNFSF10 (TNF superfamily member 10)
- MPPED2 (metallophosphoesterase domain containing 2)
- FN1 (fibronectin 1)
- ANGPT2 (angiopoietin 2)
- STON1 (stonin 1)
- BPHL (biphenyl hydrolase like)
- PAN2 (poly(A) specific ribonuclease subunit PAN2)
- A2M (alpha-2-macroglobulin)
- CD40 (CD40 molecule)
- GOLGA8A (golgin A8 family member A)
- ZNF331 (zinc finger protein 331)
- WT1 (WT1 transcription factor)
- CFB (complement factor B)
- HLA-DQB1 (major histocompatibility complex, class II, DQ beta 1)
- PIK3CA (phosphatidylinositol-4,5-bisphosphate 3-kinase catalytic subunit alpha)
- S100A8 (S100 calcium binding protein A8)
- MATN2 (matrilin 2)
- CD52 (CD52 molecule)
- KRT5 (keratin 5)
- MT1X (metallothionein 1X)
- ADA2 (adenosine deaminase 2)
- RAPGEF4 (Rap guanine nucleotide exchange factor 4)
- MME (membrane metalloendopeptidase)
- VEGFA (vascular endothelial growth factor A)
- COL4A6 (collagen type IV alpha 6 chain)
- DENND1B (DENN domain containing 1B)
- SSPN (sarcospan)
- ALDOB (aldolase, fructose-bisphosphate B)
- CRYBG1 (crystallin beta-gamma domain containing 1)
- GREM1 (gremlin 1, DAN family BMP antagonist)
- CHN1 (chimerin 1)
- SLC27A3 (solute carrier family 27 member 3)
- BEX4 (brain expressed X-linked 4)
- BMP4 (bone morphogenetic protein 4)
- PDGFC (platelet derived growth factor C)
- STAB1 (stabilin 1)
- FBLN1 (fibulin 1)
- MXRA5 (matrix remodeling associated 5)
- THBS1 (thrombospondin 1)
- ZNF91 (zinc finger protein 91)
- DEFA5 (defensin alpha 5)
- ANXA1 (annexin A1)
- DPT (dermatopontin)
- ENPP2 (ectonucleotide pyrophosphatase/phosphodiesterase 2)
- XIST (X inactive specific transcript)
- TFPI2 (tissue factor pathway inhibitor 2)
- PLAAT1 (phospholipase A and acyltransferase 1)
- CSTA (cystatin A)
- 1060P11.3
- PLCL1 (phospholipase C like 1 (inactive))
- RGCC (regulator of cell cycle)
- AMIGO2 (adhesion molecule with Ig like domain 2)
- CRABP2 (cellular retinoic acid binding protein 2)
- HLA-DQA1 (major histocompatibility complex, class II, DQ alpha 1)

Decreased expression (69):
ACSL1, ADAMTS1, AIM2, AMD1, ANK3, ANXA3, ATP6V0E1, ATP6V1D, ATP8A1, BASP1, BEX3, CANT1, CCNA2, CD24, CDKN1C, CEACAM6, CHI3L2, CHPT1, CLDN3, CLIC4, CSRP1, CTNNAL1, CXCL8, CYP51A1, DLC1,
DMAC2L, ENC1, FABP5, FCGR3B, HACD1, HOPX, INPP5F, LRBA, MAP7, ME1, ME2, MRPS33, MXRA7, MYB, NAMPT, NEBL, NEK7, NFIB, NGRN, NRN1, PACSIN3, PCDH9, PPARG, PROM1, PSPH,
QDPR, RCHY1, REEP5, REXO2, RHOB, RRAS2, S100A12, SFTPB, SHOC2, SLC26A2, SLPI, TESC, TFF3, TJP2, TRPM4, TSPAN8, UGCG, WIPI1, WSB2

Gene list: BRD-A09533288_VERAPAMIL HYDROCHLORIDE_AGS_6.0_h_10.0_um
